Set: CB-77-KL88_10uM
Species: Homo sapiens
Database: Harmonizome dataset NIBR DRUG-seq U2OS MoA Box Gene Expression Profiles
Description: Dose=10uM, 1,2-Benzenediol, 4-(2-amino-1-hydroxyethyl)-, alpha-Adrenoceptor Antagonists targeting ADRA1B (Novartis, 951)
Link: https://pubchem.ncbi.nlm.nih.gov/compound/951
Set type: drug perturbation
Association: gene-drug perturbation associations by differential expression of gene following drug perturbation
Measurement: gene expression by RNA-seq

Increased expression (29):
- RACK1 (receptor for activated C kinase 1)
- TIMM8B (translocase of inner mitochondrial membrane 8 homolog B)
- VAPA (VAMP associated protein A)
- WDR13 (WD repeat domain 13)
- PSMB3 (proteasome 20S subunit beta 3)
- RPS18 (ribosomal protein S18)
- RPS16 (ribosomal protein S16)
- PSMA7 (proteasome 20S subunit alpha 7)
- BCO1 (beta-carotene oxygenase 1)
- ADIPOR2 (adiponectin receptor 2)
- DAD1 (defender against cell death 1)
- CCT7 (chaperonin containing TCP1 subunit 7)
- ECI1 (enoyl-CoA delta isomerase 1)
- OAZ1 (ornithine decarboxylase antizyme 1)
- XAGE1A (X antigen family member 1A)
- RPS25 (ribosomal protein S25)
- RPL37 (ribosomal protein L37)
- PRRX2 (paired related homeobox 2)
- ATP5ME (ATP synthase membrane subunit e)
- NDUFS8 (NADH:ubiquinone oxidoreductase core subunit S8)
- NME1 (NME/NM23 nucleoside diphosphate kinase 1)
- UPP1 (uridine phosphorylase 1)
- RPL28 (ribosomal protein L28)
- FAU (FAU ubiquitin like and ribosomal protein S30 fusion)
- PSMC3 (proteasome 26S subunit, ATPase 3)
- ALDH7A1 (aldehyde dehydrogenase 7 family member A1)
- SMG1 (SMG1 nonsense mediated mRNA decay associated PI3K related kinase)
- KRT18 (keratin 18)
- RPL36A-HNRNPH2 (RPL36A-HNRNPH2 readthrough)

Decreased expression (8):
- ADCK2 (aarF domain containing kinase 2)
- POTEF (POTE ankyrin domain family member F)
- GLG1 (golgi glycoprotein 1)
- COG5 (component of oligomeric golgi complex 5)
- SFTPA2 (surfactant protein A2)
- GSN (gelsolin)
- ARL4C (ARF like GTPase 4C)
- PCBP1 (poly(rC) binding protein 1)
